# etamivan-2879

Organism: Homo sapiens
Source: Harmonizome dataset CMAP Signatures of Differentially Expressed Genes for Small Molecules
Set type: small molecule perturbation
Association: gene-small molecule associations by differential expression of gene following small molecule perturbation
Measurement: gene expression by microarray

Increased expression (99):
- TMEM63A (transmembrane protein 63A)
- ATF7IP (activating transcription factor 7 interacting protein)
- NECTIN1 (nectin cell adhesion molecule 1)
- TGFBR2 (transforming growth factor beta receptor 2)
- OSBPL10 (oxysterol binding protein like 10)
- CES3 (carboxylesterase 3)
- SLC24A1 (solute carrier family 24 member 1)
- PPP1R14D (protein phosphatase 1 regulatory inhibitor subunit 14D)
- STS (steroid sulfatase)
- APOC1 (apolipoprotein C1)
- DNM3 (dynamin 3)
- ARPIN (actin related protein 2/3 complex inhibitor)
- CD82 (CD82 molecule)
- RAB40C (RAB40C, member RAS oncogene family)
- FSCN1 (fascin actin-bundling protein 1)
- ERN2 (endoplasmic reticulum to nucleus signaling 2)
- MNMIP1 (manchette microtubule inner protein 1)
- SH2D3A (SH2 domain containing 3A)
- MBD2 (methyl-CpG binding domain protein 2)
- TPK1 (thiamin pyrophosphokinase 1)
- NUDT18 (nudix hydrolase 18)
- DNAJB2 (DnaJ heat shock protein family (Hsp40) member B2)
- NR4A2 (nuclear receptor subfamily 4 group A member 2)
- TMC6 (transmembrane channel like 6)
- MIA2 (MIA SH3 domain ER export factor 2)
- CACYBP (calcyclin binding protein)
- NR3C1 (nuclear receptor subfamily 3 group C member 1)
- ZNF652 (zinc finger protein 652)
- CDKAL1 (CDKAL1 threonylcarbamoyladenosine tRNA methylthiotransferase)
- ZNF721 (zinc finger protein 721)
- ZNF286A (zinc finger protein 286A)
- PRKACA (protein kinase cAMP-activated catalytic subunit alpha)
- DMXL2 (Dmx like 2)
- FOSL2 (FOS like 2, AP-1 transcription factor subunit)
- GPX5 (glutathione peroxidase 5)
- ZNF329 (zinc finger protein 329)
- GNL3L (G protein nucleolar 3 like)
- MLXIP (MLX interacting protein)
- GPR157 (G protein-coupled receptor 157)
- ICA1 (islet cell autoantigen 1)
- SLC1A7 (solute carrier family 1 member 7)
- GABBR1 (gamma-aminobutyric acid type B receptor subunit 1)
- THOC5 (THO complex subunit 5)
- ITGAM (integrin subunit alpha M)
- PTK6 (protein tyrosine kinase 6)
- AMPD3 (adenosine monophosphate deaminase 3)
- PPP2R5A (protein phosphatase 2 regulatory subunit B'alpha)
- TRIM68 (tripartite motif containing 68)
- ADAM23 (ADAM metallopeptidase domain 23)
- PFKFB2 (6-phosphofructo-2-kinase/fructose-2,6-biphosphatase 2)
- EMID1 (EMI domain containing 1)
- DNAI2 (dynein axonemal intermediate chain 2)
- TNS1 (tensin 1)
- INHA (inhibin subunit alpha)
- SERHL2 (serine hydrolase like 2)
- DSC2 (desmocollin 2)
- RAP2B (RAP2B, member of RAS oncogene family)
- ANGPTL2 (angiopoietin like 2)
- KLHL25 (kelch like family member 25)
- FKBP14 (FKBP prolyl isomerase 14)
- SIRPA (signal regulatory protein alpha)
- SFI1 (SFI1 centrin binding protein)
- NOTCH4 (notch receptor 4)
- DNASE1 (deoxyribonuclease 1)
- CUL9 (cullin 9)
- ICAM4 (intercellular adhesion molecule 4 (Landsteiner-Wiener blood group))
- H2BC14 (H2B clustered histone 14)
- KIT (KIT proto-oncogene, receptor tyrosine kinase)
- SPOCK2 (SPARC (osteonectin), cwcv and kazal like domains proteoglycan 2)
- IKBKE (inhibitor of nuclear factor kappa B kinase subunit epsilon)
- ARHGEF17 (Rho guanine nucleotide exchange factor 17)
- USP34 (ubiquitin specific peptidase 34)
- GDPD5 (glycerophosphodiester phosphodiesterase domain containing 5)
- RPL23AP32 (ribosomal protein L23a pseudogene 32)
- LSP1 (lymphocyte specific protein 1)
- TAPBP (TAP binding protein)
- ZNF117 (zinc finger protein 117)
- TAGLN3 (transgelin 3)
- GPER1 (G protein-coupled estrogen receptor 1)
- KCNJ5 (potassium inwardly rectifying channel subfamily J member 5)
- GRPR (gastrin releasing peptide receptor)
- VEGFB (vascular endothelial growth factor B)
- XRCC6 (X-ray repair cross complementing 6)
- RUSC2 (RUN and SH3 domain containing 2)
- RNFT1 (ring finger protein, transmembrane 1)
- ZNF230 (zinc finger protein 230)
- ZNF76 (zinc finger protein 76)
- MIP (major intrinsic protein of lens fiber)
- ZC2HC1C (zinc finger C2HC-type containing 1C)
- PLTP (phospholipid transfer protein)
- ALOXE3 (arachidonate epidermal lipoxygenase 3)
- LMO1 (LIM domain only 1)
- MORN1 (MORN repeat containing 1)
- B3GNT4 (UDP-GlcNAc:betaGal beta-1,3-N-acetylglucosaminyltransferase 4)
- REM1 (RRAD and GEM like GTPase 1)
- SLC6A6 (solute carrier family 6 member 6)
- RALGPS2 (Ral GEF with PH domain and SH3 binding motif 2)
- TGFB2 (transforming growth factor beta 2)
- SHOX2 (SHOX homeobox 2)

Decreased expression (97):
MATCAP2, CDKL3, C1orf56, TRPV6, CHKB, TMA16, FAM204A, PLPPR1, FILIP1L, PLEKHO2, CLASRP, CNKSR1, ITPKC, CENPO, GNA12, CCNO, ACTL8, CLCF1, MBTPS2, TENT5C, SLC12A8, GPRIN2, RYR1, NOL10, C1QTNF3,
MAP3K20, NRGN, CFD, MYOZ3, FAM169A, CCDC85C, NXPE3, MFSD11, GLS2, RFXAP, LOC729164, HNRNPA3P1, TH, ZNHIT2, POTEKP, PDE12, FAAH, IGSF1, TCTN2, HOXC10, ETAA1, ABCA7, CISH, SUPT3H, MAB21L4,
RAB3D, POMT2, NLRX1, KBTBD11, DOCK4, ARHGDIG, TFF2, USP27X, MAFB, GMIP, NECTIN3, ABI3BP, CTDP1, FOSL1, PDK1, KRT13, PHLPP1, TARP, CARD8, CHM, OR7E47P, C1orf159, FLCN, H4C5, RCBTB2,
VCPIP1, ATF3, PIM1, CEP112, LYL1, RAB3A, MACF1, PLA2G3, NOS1AP, DZANK1, DYRK4, FAM110B, SLC9A2, METTL2B, STEEP1, TBX19, ASIC3, FFAR2, FLT4, EHHADH, DNAJA4, ARHGEF1
